Organism: Homo sapiens
Source: Enrichr library RNAseq Automatic GEO Signatures Human
Set type: genes differentially expressed between conditions of a GEO RNA-seq study

Up-regulated or higher (250):
CLSTN3, C1orf21, SPTLC3, ALOX5AP, FGD4, SREBF1, PBX1, KLHL36, BTN3A2, BMP8B, RNF122, SLC25A36, YPEL5, PTPRF, HLA-A, HLA-C, FUCA1, WLS, MIMS2, TXNIP, TNFRSF10D, STXBP1, HLA-F, SAT2, PCMTD1,
ICAM1, CREG1, LAMC1, CTSS, GM2A, PURB, DHRS7, TCTA, HSD11B1L, SLC67A1, SLC25A20, PLA2G15, IFIT3, DENND2B, CHRNA1, BRD10, SLFN5, CDKN1A, PECAM1, MTURN, MAGEF1, POLD4, TMCC2, NOTCH2NLA, GRHPR,
MX1, TMTC2, PCBP2, MICALL2, SNHG32, RAB29, MANBA, RPS18, CASP4, REEP1, CCNG1, SCNN1B, KLHL6, PPFIBP2, MICAL2, GBP4, GSTM2, HLA-E, SLC25A23, H6PD, CRAT, IGHA1, CAMLG, SEMA4D, ERP44,
HSD17B14, ZNF608, TEF, FBXO2, SMIM14, SELL, PDLIM2, BHLHE41, PAM, HLA-H, STOM, PRAME, EVI5L, SATB1, ASAH1, TMEM154, CTSA, TM7SF2, SCN3A, PARP12, SORL1, PRAF2, RASGRP3, IFI6, LIPA,
EEIG1, XAF1, ABCG1, COMMD6, RTL5, ADAM28, TGFBR2, GAB1, RHOQ, CD48, CTSZ, PSEN2, ZMAT3, LEFTY2, RGL1, CCL5, MAP3K5, CAPN6, PCYOX1, HK1, SERPINB6, LGMN, SERPINI1, SYT1, FCMR,
LCN10, RENBP, NOP53, ORAI3, ADA2, NOTCH2, DHX58, QSOX1, UNC119, FBXO32, IDS, MAF, OTOGL, PSAP, ABCA2, RAB15, ZDHHC18, GPR107, CALHM1, SPSB1, SLC44A2, ADGRG1, CHST15, PPP1R12B, KLHL24,
LDHD, PLCD3, ATP8A1, ORMDL3, SLC9A9, CAMSAP2, ITGA3, TPP1, TMT1A, NCF2, ARSA, RPL7A, CACFD1, WDR26, PIGR, HLA-B, RNF170, FAM3C, ROM1, P2RX4, FAM219B, TMEM127, ATP6V1G1, PAK5, RECK,
ILDR1, TSPAN31, RPL13A, PDE4D, GNS, KCNN3, TMEM245, BTG1, CTSO, ASAP3, ZCCHC24, RPL12, TOM1L2, PPP2R5B, ATRN, MAPRE3, B4GAT1, PPFIA4, TPPP, SYTL2, CAPG, VCL, NT5E, HLA-DPA1, GBA2,
NXPE3, PHACTR1, DNAH17, ABLIM1, CDK18, MYO6, SPINK2, POMGNT1, HSF4, WDR64, PARP9, LEPROT, IRF9, TMEM255B, EHD3, ABCD1, RPL3, MX2, ZER1, PLXND1, MYOM2, ZDHHC9, IVD, RPL23, ZFAND5,
MAPKAPK2, PFKFB2, HLA-DOB, PLEKHB1, MR1, GRINA, STARD10, FIG4, CXCL16, TNFRSF10B, DENND6B, CD40, VAMP2, TNFAIP1, RAB26, SELENOP, KIAA0319L, ERCC1, SLC41A1, NR1D2, ARLN, TPRG1L, CTSB, RAB37, TUBB4A

Down-regulated or lower (250):
AATF, ABCE1, AC013461.1, ACAA2, ACTL6A, ADA, ADAM23, AGK, AHSA1, AK4, AKR1B1, ALDH18A1, ALG3, ALG8, ALYREF, ANP32A, ANP32E, ARHGDIB, ATP1A1, ATP5MC1, BANF1, BLTP3A, BRI3BP, BRIX1, CAV1,
CBLN2, CBX5, CCND2, CCNF, CCT2, CDC7, CDK6, CHEK1, CLIC1, CMSS1, CNOT1, CSE1L, CTPS1, CYP26A1, DBF4, DCP2, DCTPP1, DDX21, DDX39A, DERA, DHX15, DKC1, DNA2, DNMT1, DNMT3B,
DPF3, DRG1, EBNA1BP2, EIF4A1, EIF4A3, EIF4G1, EIF5A, ENO1, ETS1, EWSR1, EXOSC10, EXOSC8, EZH2, EZR, FABP5, FABP5P7, FAH, FARSB, FIRRM, FKBP11, FKBP5, FOXRED1, FUBP1, FUS, GALNT18,
GAPDH, GART, GFI1, GJA1, GNL2, GNPNAT1, HAT1, HAUS6, HAUS7, HDGF, HES6, HMGA1, HMGN1, HMGN2, HNRNPAB, HNRNPC, HNRNPD, HNRNPF, HNRNPL, HNRNPM, HSP90AA1, HSP90AB1, HSPA4L, HSPE1, IGF2BP3,
IQGAP1, IRF4, ISG20L2, ITGB8, KCNQ5, KDM2B, KLF11, KLF6, KPNB1, LAIR1, LDHA, LEF1, LMNB1, LRP8, LYAR, MAGI2, MAPK6, MCM7, MCUB, MMS22L, MORF4L1, MPDU1, MRPL11, MRPL3, MRPL37,
MRPL9, MRPS7, MRTO4, MSH2, MSH6, MTA2, MTHFD1, MTHFD1L, N4BP2, NAA15, NDUFA12, NDUFS5, NME1, NOL11, NOLC1, NOM1, NONO, NOP56, NRAS, NRM, NUCLEOLIN, NUP107, NUP153, NUP155, NUP160,
NUP205, NUP37, NUP85, NUP93, ODC1, ODF2, PA2G4, PAICS, PDCD5, PEG10, PELP1, PFN1, PHB1, PIGU, PITPNC1, PKNOX1, PLCXD1, PM20D2, PMF1, PMM2, POLD2, POLE3, POLR2G, PPP2R1B, PRKDC,
PRPF38A, PSMA4, PSTPIP2, PTMA, RAE1, RAI14, RAN, RANBP1, RBBP7, RCC1, RCC1L, RCC2, RFWD3, RNASEH2B, RPA1, RPA2, RPL12P38, RRP1B, SERBP1, SF3B3, SFPQ, SFXN1, SH3RF1, SIMC1, SLC16A1,
SLC17A9, SLC25A19, SLC38A5, SMC1A, SMPD4, SMS, SNRPA, SNRPA1, SNRPB, SNRPC, SNRPD1, SNRPG, SNTB1, SPARC, SRRT, SRSF1, SRSF2, SRSF7, SSBP1, SSRP1, ST7, ST8SIA2, STAG1, STK39, STON2,
SUMO3, SYNCRIP, TCOF1, TDG, TENT5C, TIMM21, TIMM44, TIMM8B, TNPO3, TPGS2, TPI1, TPM3, TSR1, TXNL4B, TXNRD1, UBTF, UCHL1, UMPS, UNC13C, UNG, USP13, UTP20, WBP11, YBX1, ZNF704

Gene list: Phf19 Promoting H3K27Me3 Deposition GSE135895 2
Study: GSE135895
